# Swi Snf Collaborates Polycomb-Associated GSE119178 1

Organism: Mus musculus
Source: Enrichr library RNAseq Automatic GEO Signatures Mouse
Set type: genes differentially expressed between conditions of a GEO RNA-seq study

Up-regulated or higher (250):
1700025G04Rik, Abat, Abca6, Abcb10, Abcc5, Acads, Acadsb, Acap2, Aco1, Acss3, Actg1, Adgra3, Adgrg1, Adgrl1, Aebp2, Ak3, Ammecr1l, Amotl1, Ankrd27, Anxa2, Aox1, Aph1a, Appl2, Arhgef1, Arhgef40,
Arpc4, Atosa, Atp8b2, Atxn1, Axl, Bambi, Bcr, Bicral, Bok, Bpnt2, Btbd3, C1galt1, Capn12, Carhsp1, Cbfa2t3, Ccdc50, Ccdc68, Cd99l2, Cdh4, Chka, Cnksr3, Cpq, Cpt1a, Csad, Cst12,
Ctc1, Ctsb, Ctsl, Ddit4l, Ddx3x, Dhh, Dhrs7, Dmd, Dock1, Dpysl3, Dtna, Dusp6, Ech1, Efhd1, Eif2ak4, Eif2s3x, Eif4a2, Eml2, Eps8, Extl3, Fap, Fdxr, Flrt2, Fndc3b, Folr1,
Frmd4a, Fundc2, Fzd1, Gcdh, Gdnf, Gja1, Glo1, Gnas, Grb14, Greb1, Gtf2i, Hnmt, Hrk, Hsd17b11, Ice1, Igfbp6, Ing4, Insr, Irf2bp2, Itga6, Itgb8, Itpr1, Jam2, Kat2b, Kbtbd2,
Kcng2, Kdm5c, Kif13a, Klhl42, Krt20, Ktn1, Ldaf1, Lemd1, Lifr, Lpcat2, Lrp1, Lrrc61, Ltbp1, Lysmd3, Man2a1, Mapk11, Mapk13, Mb21d2, Mbnl1, Mbnl2, Mccc1, Mex3b, Mgat3, Mpnd, Mpp3,
Mtcl2, Myb, Mybpc3, Myo6, Myrfl, Naalad2, Nab1, Nab2, Nadk2, Nckap5l, Ncoa7, Ndfip1, Ndst1, Ndufs2, Nedd4, Nefm, Nek7, Npc2, Npr2, Nt5e, Ntrk2, Obsl1, Ocln, Ormdl3, Pak3,
Pank1, Pard3, Pbxip1, Pdgfrl, Pdk1, Pgrmc1, Phactr2, Phf2, Phip, Pink1, Plxdc2, Plxna3, Plxnc1, Ppm1k, Ppp1r9a, Prdx2, Prickle1, Pros1, Ptprd, Ptprm, Rarres1, Rassf8, Rbm10, Rcor3, Rerg,
Rmdn2, RP23-325D10.3, Rpl11, Rpl3, Rpl39, Rps4x, Rpusd3, Rreb1, Sat1, Scx, Sema5a, Sephs1, Septin11, Serpinb6a, Set, Sez6, Sgms1, Shc2, Sidt2, Slain1, Slc24a2, Slc25a11, Slc25a15, Slc40a1, Slc41a1,
Slc47a2, Slc6a11, Smad7, Smyd2, Snrk, Sparc, Spg21, Sptssa, Ssh1, Stk24, Stx4a, Synrg, Sytl4, Tarbp1, Me1, Tcf4, Tesc, Tmcc3, Tmem114, Tmem132a, Tmem164, Tmem63b, Tomm20, Tpi1, Trio,
Trps1, Tsc22d1, Ttc23, Tyro3, Ubr1, Ugdh, Umodl1, Usp43, Vasp, Vim, Vwa1, Vwa8, Wdfy3, Wdr26, Wnt5a, Yap1, Ybx3, Ypel2, Zdhhc17, Zdhhc2, Zeb2, Zfp141, Zfp282, Zfp316, Zfp704

Down-regulated or lower (250):
Tprn, Steap1, Tex16, Noc4l, Fam167a, Ugt8a, Hydin, Zw10, Nr6a1, Rhox10, Stk38, Myrf, Prpf3, Arhgef15, Zmynd19, Glis1, Ctnnd2, Liat1, Adap1, Dab1, Rab39a, Ddx10, Ikzf3, Mgat5b, Nrip3,
St8sia5, Lmo1, Ccdc181, Lpin3, Neurl1b, Smarca4, Cc2d2b, Phf24, Dgkk, Fer1l4, Mrpl38, Tmem59l, Rnf216, Ccdc74a, Gfy, Esx1, Baz1a, Btbd10, Cbx2, Tspan33, Ebf3, Rtn1, Grhl1, Ints1, Rims1,
Cpne7, Slc9a5, Sdf2l1, Acot7, Elac2, Gmds, Ankrd45, Iho1, Tedc1, Asxl3, Pde1b, Mki67, TMEM28, Sgo2a, Pde3b, Cpap, Copb2, Asf1b, Kcns1, Mpp7, Bicdl1, Scube3, Ttc6, Aldh1a2, Nhsl3,
Wasf3, Ckap2l, Dusp14, Dennd2c, Ccp110, Prss50, Dnph1, Mknk2, Foxf1, Sox10, Spag4, Aldoc, Adgrb1, Dapk2, Setdb2, Rpn1, Grik5, Tpgs2, Ppp1r1b, Ccdc92, Dusp18, Alg13, Incenp, Farp2, Acsl1,
Fbxl2, Chd5, Txnrd3, Strbp, Apba2, Evpl, Gramd2a, Ccdc136, Atp12a, Dmrt2, Dck, Hey1, Cdr2, Mesp2, Tmem151b, Cntn3, Cartpt, Rftn1, Pou4f1, Specc1, Tmem132e, Pitpnm1, Rffl, Syn2, Inava,
Adam11, Hoxa3, Elavl2, Phc1, Rassf7, Fibcd1, Meioc, Nelfe, Nr2e1, Upp1, Dmbx1, Sack1g, Trib3, Stk25, Cbln2, Ptk7, Slc4a8, Rbbp8, Rbp4, Maco1, Nrcam, Pnmt, Art5, Cnksr2, Fgd3,
Dhx40, Anpep, Dnah14, Elapor2, Casz1, Pth1r, Plk5, Dlx1, Elavl3, Kcnj4, Shank2, Ddx43, Ddx20, Paqr9, Doc2a, Septin5, Trpc1, Lhx2, Rhd, Pnpla7, Terb1, Kif5a, Dnajc9, Dxo, Nelfcd,
Radil, E2f7, Kit, Dnah2, Zfp39, Zp3, Mreg, Efnb3, Runx3, Rapgefl1, Tbx1, Rimkla, Syngap1, Scube2, Prc1, Nanos3, Dnah1, Grin2d, Rnf227, Wdr87, Vps13c, Dpep3, Tlcd4, H1f10, Six1,
Nrxn2, Cyb5rl, Jag2, Adgrb2, Fgfr3, Fhad1, Ap5b1, Galnt6, Lmntd2, Rspry1, Rrm2, Taf4b, Dagla, Cables2, Obscn, Ecsit, Phyhipl, Kif27, Zswim1, Pbx3, AI661453, Tub, Enkur, Plekhg4, Chrna4,
Pde8a, Dtx2, Sptbn2, Foxn4, H3f4, Dnajb11, Zfp672, Krt17, Rrp12, Slc27a2, Mei1, Chn1, Pcbp3, Pbx2, Zfp850, Igfbp2, Haspin, Rarg, Hmx1, Gpc2, Cep83, Slc17a7, Rnf157, Brsk2, Ovol1

Study: GSE119178
